# GSE220520_5_v_9_ethanol_mouse

Organism: Mus musculus (genes given as human orthologs)
Source: Harmonizome dataset RummaGEO Drug Perturbation Signatures
Set type: drug perturbation
Association: gene-drug perturbation associations by differential expression of gene following drug perturbation
Measurement: gene expression by RNA-seq

wild type pair fed lps replicate liver strain c57bl/6 sex male vs fat1+/ etoh lps + rve1 replicate liver strain c57bl/6 sex male (RummaGEO, )

Increased expression (2):
- CCDC184 (coiled-coil domain containing 184)
- TBATA (thymus, brain and testes associated)

Decreased expression (841):
AAK1, AARS1, ABCA13, ABCC5, ACIN1, ACTN1, ACTR1A, ADAMTS4, ADAMTSL4-AS2, ADGRF5, ADGRL3, AEBP1, AFG2B, AGTRAP, AIMP2, AKAP12, AKNA, AKT1, AKT3, ALDOA, ALOX12, AMBRA1, AMPD2, AMPD3, ANGPTL7,
ANKHD1, ANKRD42, ANKS1A, ANP32B, ANP32E, AP1M1, AP2A1, APBA3, APLF, APOBEC3H, APOL6, APP, AQR, ARFIP2, ARHGAP30, ARHGAP31, ARHGEF1, ARHGEF2, ARPC1B, ASIC1, ASNS, ASPHD1, ATE1, ATG9B, ATIC,
ATP2A3, ATP7B, ATP8B2, ATXN2L, AXL, B9D2, BATF2, BBOF1, BBS7, BCL2L2, BDKRB2, BDP1, BIN1, BLMH, BMS1, BOP1, BORA, BRMS1L, BYSL, C10orf120, C16orf46, C1orf35, C2CD3, C2CD5, CA4,
CABP5, CACFD1, CAMK4, CAMKK1, CAP1, CAPN11, CARS1, CATSPERB, CATSPERH, CC2D1B, CCDC134, CCDC137, CCDC160, CCDC61, CCDC88B, CCDC97, CCL17, CCM2L, CCN3, CCT2, CCT3, CCT7, CD200, CD247, CD300LF,
CD74, CD93, CDC42SE1, CDC5L, CDH5, CDK11B, CDK16, CDK7, CDV3, CEMIP2, CENPB, CERK, CERS4, CERS6, CFAP298, CFDP1, CHCHD4, CHD4, CHMP2A, CHMP7, CHST3, CIITA, CIZ1, CLCN5, CLCN6,
CLEC16A, CLINT1, CLN3, CLNK, CLTB, CNN1, CNOT3, COBL, COCH, COL13A1, COL4A1, COL4A2, COPRS, CORO1C, COX17, CPSF2, CRISPLD2, CSPG4, CSTF2, CTTNBP2NL, CUL7, CWC22, CXCR4, CYFIP2, DAPP1,
DBN1, DBNL, DCAF1, DCTN1, DDIT3, DDX1, DDX10, DDX21, DDX23, DDX27, DDX39A, DDX50, DDX56, DEF6, DENND5A, DENR, DGKD, DHX16, DHX29, DHX30, DHX37, DHX38, DKK3, DNAJB5, DNAJC14,
DNAJC8, DPCD, DPH5, DPH6, DRAP1, DROSHA, DUSP13A, DUSP16, DUSP4, DUSP6, DUSP7, DYNC1H1, DZANK1, E2F6, EBNA1BP2, ECSCR, EDF1, EDIL3, EDRF1, EEF1E1, EHBP1, EID3, EIF1AD, EIF2B3, EIF2B4,
EIF3A, EIF3B, EIF3G, EIF4A1, EIF4A3, ELAC2, ELF4, ELP2, EMD, EME2, EML4, ENTPD7, EPB41, ERCC1, ERICH3, ESAM, EXO5, EXOC6B, EXOG, EXOSC2, EXOSC8, EZR, F2R, FABP5, FAM120B,
FAM168A, FAM186B, FAM220A, FARSA, FBL, FBXL19, FERMT3, FLII, FLNA, FLYWCH1, FMNL1, FMNL2, FMNL3, FNDC1, FNDC7, FOSL2, FOXK2, FRMD8, FTSJ3, FUBP1, FXR2, FZD4, G3BP1, GABBR1, GAPVD1,
GAR1, GATA2, GCFC2, GCLC, GCN1, GDI1, GEMIN6, GEMIN8, GFPT1, GGA3, GGTA1, GIGYF2, GJA4, GMIP, GNL3, GNL3L, GON4L, GOPC, GPATCH4, GPN1, GPR171, GPR33, GPR35, GPR55, GPR75,
GPRASP1, GPRC5A, GPRC5B, GPSM1, GRAMD4, GRAP2, GRHL3, GRIPAP1, GRWD1, GSTCD, GTF2E1, GTF2F1, GTF3C6, GTPBP2, GTPBP4, GTPBP6, GYS1, GZMB, H2AX, HAND2, HAP1, HAPLN3, HARS1, HASPIN, HCFC2,
HCLS1, HDDC3, HEATR3, HEATR5B, HEATR6, HEG1, HIPK2, HIRIP3, HK1, HK3, HKDC1, HLA-DMB, HLA-DQA1, HMCES, HMGXB3, HMGXB4, HNRNPA2B1, HNRNPAB, HNRNPU, HSD11B2, HSPA2, HSPB7, IARS1, ICMT, ICOS,
ID1, IDO1, IFT22, IFT38, IFT54, IGF2, IK, IKBKG, IKZF3, IL12RB1, IL5, IMPDH2, INAVA, ING1, INHBB, IPO13, IRGQ, IRX5, ISY1, ITPKB, ITPRIP, JAML, JCAD, JMJD6, JPH2,
JUN, KBTBD11, KCNJ13, KCTD4, KDM5C, KDM6B, KEAP1, KHSRP, KIF16B, KIF2C, KIF3A, KLC1, KLC2, KLHL18, KLHL6, KPNB1, KRI1, KRT18, KRT8, KSR1, L1TD1, LAMC1, LAMTOR3, LAS1L, LAYN,
LENG9, LIG1, LIG3, LIMK1, LLPH, LMCD1, LMTK3, LOX, LRRC4, LRRC70, LRWD1, LSM4, LSP1, LVRN, LYVE1, M6PR, MAB21L3, MAEA, MAFF, MAG, MAGED2, MAJIN, MAP3K10, MAP4K4, MAPK7,
MAPK8IP3, MAST1, MCTS2, MDFI, MDN1, MEF2B, METTL13, MICAL1, MIS12, MKRN3, MLXIP, MMP17, MNS1, MORN1, MRE11, MRM1, MROH1, MRPL39, MRPL57, MRPS22, MRTFA, MRTO4, MSH6, MSN, MSS51,
MSTO1, MTF1, MTHFD2, MTNAP1, MUTYH, MYB, MYBBP1A, MYCBP2, MYH9, MYL9, MYO10, MYO18B, MYO19, MYO1C, MYO1G, MYRF, NABP1, NAP1L4, NCBP1, NEK5, NEK9, NES, NF2, NGDN, NHP2,
NHSL2, NKIRAS2, NMNAT1, NOAZFP, NOC2L, NOC3L, NOL12, NOLC1, NOP14, NOP16, NOP2, NOP56, NOP58, NOS3, NOTCH1, NOVA2, NSD2, NSD3, NSUN2, NUP160, NUP205, NUPR1, NUTF2, NVL, NXPE3,
OGFOD1, ORAI2, OSBPL10, OTUD3, OTUD6B, OXSR1, PA2G4, PABPN1, PACSIN2, PACSIN3, PAF1, PALD1, PARM1, PARVB, PAXX, PCBP1, PCDHGA11, PCDHGC3, PCNA, PCSK5, PDCD1, PDCD11, PDCL3, PDGFC, PDLIM7,
PDS5A, PEAK1, PEAR1, PELO, PELP1, PES1, PFKP, PFN1, PHF20, PHF6, PHGDH, PHRF1, PICK1, PIGA, PIGQ, PIN1, PITPNA, PKMYT1, PKN1, PLA1A, PLA2G10, PLAC8, PLCG1, PLD2, PLEKHB1,
PLEKHN1, PLEKHO2, PLK2, PNISR, PNN, PODXL, POLH, POLR1A, POLR1B, POLR1E, POLR2K, POLR3D, POP1, PORCN, POU2AF1, PPAN, PPAT, PPFIA1, PPM1F, PPM1G, PPME1, PPP1R11, PPP1R12C, PPP1R13L, PPP1R15A,
PPP1R18, PPP1R36, PPP1R9B, PPP2R5B, PPP2R5D, PPP6R1, PREB, PRF1, PRIM1, PRKCH, PRKCQ, PRMT1, PRMT3, PRPF3, PRPF31, PRPF38B, PRPF6, PRR33, PRRC2A, PRRT3, PRSS35, PSAT1, PSMB4, PSMC2, PSMC5,
PSMD2, PSMD7, PSTPIP1, PTGES2, PTGES3, PTPRF, PUM3, PUS1, PUS7, PWP2, RABIF, RABL6, RAD50, RANBP1, RANGAP1, RAP1GAP2, RAPGEF5, RASD1, RASSF2, RBM10, RBM19, RCAN1, RCC1L, RCN1, RELT,
REXO4, RFTN1, RGP1, RGS2, RHOJ, RILPL1, RIN2, RIPK3, RNF145, RNF20, RNF225, RNF31, RPL10, RPL12, RPL27, RPL7L1, RRP1, RRP12, RRP15, RRP36, RRP7A, RRP9, RUNX3, RUSC1, RUVBL1,
RUVBL2, S1PR4, SACK1G, SAFB2, SAP130, SARS1, SART1, SATB1, SCML4, SCN8A, SCRIB, SEC23IP, SECISBP2, SELP, SELPLG, SEM1, SEMA4C, SEMA7A, SERBP1, SET, SETD7, SF3A1, SF3B2, SF3B3, SFXN3,
SFXN4, SGIP1, SGSM3, SGTA, SH2D2A, SH3PXD2B, SHANK3, SIKE1, SIRT6, SLA2, SLC12A4, SLC14A1, SLC20A1, SLC24A5, SLC37A3, SLC38A12, SLC39A10, SLC39A6, SLC4A1AP, SLC4A2, SLC75A1, SLF2, SLTM, SLX4, SMARCAD1,
SMARCC1, SMG9, SMYD5, SNAI3, SNAPC1, SNRNP200, SNRNP35, SNRNP48, SNRNP70, SNRPA1, SNRPD3, SNRPF, SNRPG, SNU13, SNURF, SNX1, SNX15, SNX29, SPACA4, SPI1, SPTAN1, SPTBN1, SPTBN4, SRRT, SRSF9,
SSBP1, SSX2IP, ST3GAL1, STC2, STEAP1, STING1, STRIP1, STRN4, STX4, SUPT16H, SUPT5H, SUPV3L1, SUSD3, SUV39H2, SYNGR3, TAF1, TARDBP, TAS1R3, TBC1D10B, TBC1D24, TBC1D25, TBC1D9, TBCB, TBL3, TCOF1,
TEAD4, TECPR2, TEKT2, TENT5B, TFDP1, TGFB1I1, TGM2, THBS1, THOP1, TIGIT, TIMELESS, TIPE2, TLR8, TMED9, TMEM116, TMEM132A, TMEM63A, TMTC3, TNFAIP1, TNPO3, TNRC18, TOMM40, TOMM5, TP53RK, TPCN2,
TRAPPC3, TRAPPC5, TRIM27, TRIM28, TRIM39, TRIOBP, TRIP10, TRMO, TRMT10A, TRMT2A, TRMT44, TRMT61A, TRPM8, TSLIG3A, TSPYL2, TSR1, TSSC4, TTF2, TTI1, TUBB6, TUBGCP4, TUT1, TXLNA, TXNRD1, U2AF2,
UBA1, UBA6, UBAC1, UBAP2, UBASH3A, UBE2O, UBL4A, UCK2, UFSP1, UNC13D, UNC45A, UNK, UPF1, UPF3B, UPP1, UPRT, USP36, USP4, USP5, UTP11, UTP18, VARS1, VOPP1, WDR1, WDR12,
WDR4, WDR46, WDR74, WDR77, WFS1, WNK1, WNT8B, WRAP73, YARS1, YBX3, YJU2B, YWHAG, YWHAH, ZBTB32, ZC3H13, ZC3H15, ZC3H18, ZC3H4, ZC3H8, ZCCHC18, ZCCHC7, ZDHHC16, ZDHHC17, ZDHHC18, ZFC3H1,
ZFP3, ZFYVE16, ZFYVE27, ZHX2, ZMYND19, ZNF106, ZNF142, ZNF219, ZNF251, ZNF287, ZNF324, ZNF512, ZNF566, ZNF664, ZNF697, ZRANB2

Study: GSE220520
Link: https://rummageo.com/term-search?q=GSE220520
